Organism: Homo sapiens
Source: Enrichr library LINCS L1000 CRISPR KO Consensus Sigs
Set type: genes differentially expressed after knockdown, knockout, mutation or overexpression of the named gene
Resource: https://maayanlab.cloud/sigcom-lincs/#/Download

Up-regulated or higher (244):
ADA2, ALG8, ALOX15B, AMIGO2, ANOS1, ANXA3, ARID4B, ARMCX2, ARNT2, ASPM, ATP2A3, ATP2B4, BANK1, BAX, BCL7B, C1QB, C1S, C2CD5, C7, CA2, CAPZA1, CASP2, CCDC92, CCL2, CCL8,
CD27, CD40, CD44, CD81, CDC45, CDK2AP2, CDK5RAP3, CEBPZ, CELSR2, CENPE, CENPF, CFD, CKS2, CLDN1, COCH, COG2, CP, CPB1, CRABP2, CRELD2, CSRP1, CST3, CSTA, CTSH, CTSZ,
CXCL9, CYBA, DBF4, DCLK1, DDX24, DENND2D, DESI2, DSE, DTL, DYNLRB1, E2F8, ELOVL5, EPS15, ERBB2, ESR1, ESYT1, FAM13B, FANCI, FBLN1, FBN2, FBXO21, FCGR2B, FCRL2, FGL2, FNBP1L,
FNDC3A, FSTL1, FUT8, FZD1, G0S2, GALC, GALNT3, GCH1, GINS1, GPM6B, GPR18, GPX3, GRB7, GSAP, GSTK1, GZMK, HACD3, HAL, HDAC1, HGSNAT, HMGN3, HMGN5, HSPA1A, HTR3A, IDE,
IFI27, IKBKB, IL10RA, INPP5F, IRS2, ISL1, ITGB4, ITPR3, JADE1, KIF14, KLF11, KLF5, KLHDC2, KLHL21, KLK2, KRT14, KRT16, KRT17, KRT5, KRT6A, KRT6B, LAMC2, LBR, LSM5, LYPD3,
LYST, MCUB, MELK, MEST, MMP1, MMP7, MNDA, MS4A1, MS4A6A, MSLN, MSMB, MSRB2, MTCL1, MTF2, MTMR11, MYL9, NBPF10, NEFH, NETO2, NIT1, NIT2, NPRL2, NR4A2, NUP107, OPN3,
OSR2, PBK, PBX1, PCP4, PDIA4, PENK, PHIP, PHTF2, PKIA, PKP1, PLAU, POLE2, PON2, PRPS2, PRSS21, PSRC1, PTBP2, PTGDS, PTPN18, RAB29, RALGPS2, RARRES2, RBPMS, RNPS1, RPL10,
RRAS, RTL8C, RTRAF, RUNX1T1, S100A2, S100A4, SCUBE2, SDF2L1, SEMA3C, SEMA4C, SERPINA5, SERPINB7, SERPING1, SFN, SGCB, SH3BGRL, SLC75A1, SLC7A7, SLIT2, SOCS1, SORD, SPRR1B, SRRT, SST, SSX2IP,
ST6GALNAC5, STX16, TACSTD2, TAGLN, TAGLN2, TAX1BP3, TBL1X, TBX3, TENT4A, THAP12, TIMP1, TLE1, TLK2, TMED5, TMEM176A, TMEM176B, TMSB15A, TNFAIP8, TPD52L2, TPK1, TPSAB1, TPSB2, TRAF5, TRAPPC3, TRIB3,
TRIM29, TRIM37, TRMT112, TTC39A, TUBA4A, TXNIP, UBA6, UBE2C, UCKL1, UCP2, UVRAG, VAMP1, YTHDF1, ZBTB35, ZC2HC1A, ZC3H12A, ZFAND6, ZNF692, ZWINT

Down-regulated or lower (247):
BLCAP, ASPN, DHRS3, FCN1, FSCN1, MX2, COL2A1, CAVIN2, FNDC3B, RGS3, PLK1, MAGEA6, METRN, AK1, HERC6, CLIP3, BAMBI, MMP19, TXN, MYOF, APOH, PLA2G2A, HTR2B, ANGPT1, LPIN1,
PLLP, TFPI, CAP2, EFHD1, FABP4, APOD, TNFRSF21, DHRS2, CHST2, GLDC, SLC22A4, SPP1, HPGD, CCNF, TF, ADORA2B, YES1, KRT20, SASH1, IFI44L, THBS4, CKM, SERPINE1, PID1, SPARC,
DHDDS, AKR1C3, TNS3, GUCY1A1, SCG2, SERPINA6, KCNS3, TSPAN7, TBC1D31, IER3, CAB39, DEPTOR, NRP1, DAPK1, DLC1, SCARB1, COL5A2, PTX3, NT5E, CLEC2B, PWP1, PTPRK, CRIP2, RIPK4, TM4SF1,
LGALS8, FRMD4B, RSAD2, S100A12, DPP4, MFAP3L, MCTP1, TP53, GADD45A, CD59, C5AR1, IQGAP2, ITGA6, AZIN1, MB, LAPTM4B, ADK, PDLIM3, RCAN1, ANPEP, SLC26A2, ENG, TVP23B, HTRA1, NPM1,
TNC, CLPX, MGAM, ACAN, TIMP2, DHRS9, NRN1, SYBU, TSC22D1, RAI14, ACSL1, CREG1, LAMP3, CAMK2N1, HLA-DRA, GDF15, CD36, RBM3, MGP, SVIL, TMEM231, PLCB1, CLIP2, PLIN3, ERG,
LAT2, GNG11, PITX1, MCAM, TNNC1, NQO1, LOXL2, GPC3, IFIT1, MAGEA3, SYNJ2, SDC2, PDLIM5, PPIC, ITGA5, SLC1A1, SPRED2, CSRP3, P2RX4, CPT1A, PLEKHM1, RSL1D1, HBD, BCL2A1, COL6A1,
COL5A1, TUBB2A, TOX3, CLDN8, SH3BP4, CRYM, ASPH, PXDC1, IPCEF1, CAMP, HEY1, CLINT1, ATF3, HLA-DRB1, RAB40B, CD52, ABHD2, ACTA1, PTPRM, ATP9A, CD93, FOXD1, MYL1, IFI44, PCOLCE2,
MYCN, ADGRF5, ACTN2, PDE4DIP, UCHL1, HLX, SCNN1B, CXCL8, LGMN, ZBTB16, GAPDH, RSL24D1, PCSK1N, ASCL1, EEF1A2, ITM2A, COBL, PROM1, RNF144A, NDUFB5, IFI6, CYTIP, COL9A3, IGFBP1, FAM107A,
PPBP, HLF, ITM2C, ETS2, QPCT, FABP1, RFNG, GOLT1B, PTP4A3, PODXL, LMO2, IFIT5, DEPP1, TCF7L2, GSTO1, PEG3, LIMA1, NR3C1, DSTN, CEACAM1, RRAGD, SPINK2, ADGRE5, HBQ1, IFIT3,
TSPAN13, AGAP1, CD82, HBB, CD74, TPPP3, MRPL2, ISG15, SEZ6L2, UBQLN2, APOA2, KLRK1, EMP1, FAR2, ADM, FZD5, IL6ST, CCN2, COL18A1, TGFB1, PF4, ALDH1L1

Gene list: ATMIN
